Overlap Forms Smoothened Heterotrimeric GSE111669 1
Mus musculus, Enrichr library RNAseq Automatic GEO Signatures Mouse

Study: GSE111669
Set type: genes differentially expressed between conditions of a GEO RNA-seq study

Up-regulated or higher (250):
1700025G04Rik, 9930012K11Rik, 9930111J21Rik2, Acer3, Ackr3, Adamts14, Adamts1, Adamts6, Adamtsl1, Add3, Adh7, Afdn, Agpat3, Ahnak2, Ahr, Ak3, Akap12, Akr1c14, Alpl, Apod, Arhgap20, Arhgap10, Arhgap29, Arhgef10, Arl6ip5,
Asap1, Aspn, Bace1, Bahcc1, Bcl2, Bcl6, Bdnf, Bicc1, Bnc2, Btn2a2, C1s1, Calml4, Cbfb, Cbx7, Ccbe1, Ccn2, Ccnd1, Cd302, Cd44, Cd9, Cdc25b, Cdh1, Cdh17, Cdh5, Cers4,
Cgnl1, Chrdl1, Cldn1, Cldn2, Clip4, Clmp, Cltb, Col23a1, Col6a3, Colec12, Cped1, Cracd, Creb5, Cyp1b1, Cys1, Dab2, Dnm1, Dock5, Eda2r, Ednra, Egfr, Emp1, Emp2, Epb41l3, Etv1,
Fancc, Fbn1, Fbn2, Fhl1, Filip1l, Fip1l1, Flrt2, Flt3l, Fmnl2, Foxc1, Foxd1, Frmd6, Fth1, Gab2, Gli1, Gli2, GM20388, Golm1, Gpc4, Gpr155, Grb10, Grb14, Gse1, Gstm1, Gxylt2,
Hebp2, Hes1, Hhip, Hivep2, Hmga2, Icosl, Igfbp3, Igfbp7, Igsf10, Iqsec1, Isoc1, Jag1, Kctd12, Klf10, Klf11, Klf4, Ksr1, Lama2, Lamc3, Lasp1, Lgr4, Lmo7, Lpar1, Lrp4, Lrrc1,
Lrrtm2, Ly6a, Maf, Magi1, Map3k1, Matn4, Mdfic2, Mest, Met, Mfap3l, Mgp, Mical2, Morc4, Mr1, Mturn, Mtus1, Myo1e, Ndnf, Ndrg4, Net1, Nhs, Nr3c1, Nr3c2, Tec, Nrp1,
Nsg2, Ntn1, Olfml3, Omd, Pabir2, Pamr1, Pard3b, Pdcd4, Pde3a, Pde8b, Pdgfra, Pdxk, Pdzd2, Pdzrn3, Pea15a, Pear1, Peli3, Phka2, Pi15, Pias1, Pid1, Plat, Plcl2, Plpp3, Pltp,
Plxna2, Plxna4, Poglut3, Prickle1, Prickle2, Prx, Psd3, Ptch1, Ptch2, Ptger4, Ptprk, Pmp22, Rai14, Rasa2, Rasl11b, Rassf3, Rassf8, Rbms3, Reep3, Ripor2, Ror1, Rora, Runx1t1, Sat1, Scara5, Selenoi,
Serpinb6a, Serpinb8, Sertad4, Sgms2, Slc12a7, Slc27a3, Slc2a13, Slc66a3, Slc6a6, Smad3, Snx18, Socs5, Sorbs3, Sord, Sostdc1, Sprr3, St8sia2, Steap3, Steap4, Stk17b, Stk40, Sulf2, Svep1, Svil, Tbx18,
Tdrd9, Tek, Tgfa, Thbd, Tinag, Tmod3, Tmsb4x, Tmt1a, Tmtc1, Tnrc6c, Tom1l1, Traf3ip2, Trafd1, Trib2, Trp63, Tsc22d3, Tspan5, Vill, Vwa5a, Wnt5a, Ybx3, Zeb2, Zfp36l2, Zmiz1

Down-regulated or lower (250):
Heg1, Sema3c, Dipk2a, Cdh10, Grem1, Fam98a, Slc41a2, Sox4, Kcnj2, Gask1b, Zfp637, Acsl1, C1galt1, Vgll3, Dgat2, Gas1, Trp53inp2, Lrrc75b, Osmr, Btg1, Cryab, Jam2, Ccn4, Agrn, Rnf128,
Plp1, Ehd3, Ss18l2, Sema3a, Pcdhga8, Cav2, Ltbp1, Sncaip, Nabp1, Fgfrl1, Prdx6, Fgfr3, Ypel5, Rasgrp3, Kif5c, Gvin-ps6, Serpina3n, Ccn1, Cnmd, Tagln, Aqp1, Snai2, Adam23, Ptprq, Rin3,
Prune2, Adamts2, Spp1, Lox, Wwp2, Itgb3, Thbs1, Ckap4, Thsd7a, Cd200, Aif1l, Nid2, Pag1, 4930523C07Rik, F3, Acox2, Slc26a7, G0s2, Rspo2, Ralgapa2, Vcl, Kalrn, Pdia4, Apln, Tcim,
Map4k4, Lacc1, Myo1b, Actr3, Cpeb2, Tcn2, Adamts9, Thbs4, Acan, Phex, Epyc, Plxnb3, Tlr2, Fibcd1, Calcrl, Fads3, Fkbp11, Slc43a2, Ets2, Tox, Plod2, Megf9, Meltf, Ptpre, Emb,
Sfrp2, L1cam, Gask1a, Megf10, Ehf, Lrrc17, Nkain3, Gatb, Tafa5, Dipk1a, AIM1, Ctnnd1, Swap70, Slc4a7, Cmtm5, Pgm5, Gpr39, Tnc, Pfkfb3, C3, Creb3l2, Kank1, Pgk1, Frzb, Homer1,
Osgin2, Lrrc59, Efhd1, Lbp, Cav1, Ca13, Cp, Runx1, Lifr, Hs6st1, Col10a1, Ecrg4, Fhip1a, Nrep, Rhou, Rnd1, Ptn, Col11a1, Fam107a, P3h1, Sox6, Gdf11, Nebl, Serpine1, Csgalnact1,
Lgalsl, Neo1, Aebp1, Spire1, Slc2a1, Nol4l, Adamtsl3, Il1rap, Tmem45a, Padi2, Ppm1l, Arrdc3, Dysf, P3h2, Lrrn3, Eif4a-ps4, Atp1a1, Itga6, Eif4a1, Col9a3, Ntn4, Cyp26b1, Mylk, Mgat5, Sox9,
Bambi, Manea, Pcdhgc3, Slc25a5, Scube3, Susd5, Tgfbi, Aoc3, Sox5, Deptor, Rgs2, Col9a1, Sort1, Tmem252, Tmcc3, Vim, Gpm6b, Alcam, Cavin2, Plxnb1, Aff3, Col2a1, Errfi1, Col27a1, Plk2,
Notch1, Cemip, Drp2, Faah, Myh10, Slc26a2, Cd24a, Sparcl1, Cnn3, Apex1, Ccl9, Fmod, Lurap1l, Mast4, Tiam2, Enpp3, Bmx, Colgalt2, Stard13, Sorl1, Colec10, Akap6, Hacd2, Wnt5b, Eln,
Gpc6, Adcy1, Il1rn, Slc5a7, Clca2, Fzd8, S1pr1, Atp13a3, Npr3, Cldn19, Sfrp1, Cers6, Ddah1, Ace2, Itga8, Papss2, Rgs4, Tsc22d1, Col28a1, Phldb2, Man2a2, Ctnnal1, Ucma, Angptl1, Enpp1
